Gene set: MSI2
Species: Homo sapiens
Database: Harmonizome dataset CM4AI KOLF21J CRISPRi Gene Perturbation Atlas
Description: musashi RNA-binding protein 2. This gene encodes a protein containing two conserved tandem RNA recognition motifs. Similar proteins in other species function as RNA-binding proteins and play central roles in posttranscriptional gene regulation. Two transcript variants encoding distinct isoforms have been identified for this gene. [provided by RefSeq, Jul 2008] (NCBI Entrez Gene Database, 124540)
Set type: gene perturbation
Association: gene-gene perturbation associations by differential expression of gene A following perturbation of gene B
Measurement: gene expression by RNA-seq

Increased expression (265):
HSD17B8, GET4, PLCXD2, MUC6, CES3, CDCP1, AKR1D1, TMEM176B, UGT1A8, RAX, PCDHB4, HES4, PNMA5, VSTM2A, GJB4, GJB5, PAX6, CX3CL1, ROBO4, SIX2, UPK3B, ELF4, SLCO3A1, COL20A1, RASL10A,
SLC6A1, SLC6A3, MAP3K7CL, GPR162, GPR55, SRL, SCNN1G, DOCK6, PBOV1, SARS2, SHE, LRRC63, MRO, OR51T1, CRYGN, TMCO5A, B3GNT9, B3GNT8, BMP1, LGALS4, MYO1G, PODNL1, CRH, FSD2, CD68,
GPR21, TRAM2, HCRTR2, REN, SLC5A11, GCKR, F7, RPL32, C9orf152, ARPP21, TMEM217, ZWILCH, KCNIP2, GPAT2, PLVAP, CIMAP2, STYXL2, SPATS1, GBP7, BGN, CNEP1R1, AANAT, TRPC7, RD3, FIMP1,
TPP2, PPP2R2A, ZNF705D, CFAP65, CCN3, MYOCOS, ZC3H11C, TEX53, LINC02268, LIPT2-AS1, SYT15B, LOC124904542, CTXND1, SMIM31, TMEM225B, TEX55, CCNP, VEGFD, ABCA9, HNF1B, LTF, TLR3, UROC1, CATSPER3, MAL,
DAO, TNFRSF17, ZBTB16, IRF7, CCDC17, OAS3, CES1, P2RY2, TLR8, BCL10, MIP, ABCB11, PLEK2, IL1R1, IL1R2, ALG10B, PPM1F, RBM44, TACR2, CNTFR, GLIPR1L2, MYOC, APOBEC4, KLHL35, CMTM5,
WFDC8, HPX, FAM177B, TRADD, CYS1, APBB3, APBB2, CGB7, ENTPD2, APBB1IP, PROK2, PTH2R, CAMK2B, LRRIQ3, BTNL8, LRRC32, PREPL, RPA4, ENDOU, FNDC8, CLIC5, RGS11, OR56A3, DYDC1, LCNL1,
HSD17B13, KLHL6, LENEP, ANTXRL, TSPAN19, GPR150, SERPINB4, LAMB3, PCSK1, C10orf105, PLA2G5, TTC29, LIF, GOLGA8R, RIIAD1, OR52N2, GFY, HPCA, ORM2, CTXN3, SPEF1, CPA1, HTR1B, NR5A1, NFKBID,
INCA1, CTSO, DAW1, PLCD4, TCAP, CSDC2, SEZ6L, IFITM10, IRX4, ABRA, EIF3C, SULT1C2, CLPSL1, PSD2, WFDC11, SOST, BIN2, LRRC38, ANGPTL3, PPP1R3A, PADI1, MYADML2, AMDHD1, A1CF, PTH2,
OR14A2, FGF4, SGCG, C6orf89, PRSS57, PRSS50, IFIH1, CFAP53, SEMA7A, IER5L, ABHD1, PTGDR, MME, LIMS3, ACKR2, ABCA10, SCAMP2, DCAF16, KCNH8, RANGAP1, EIF4G2, SPTBN4, ZNF205, POLR1A, SLA2,
ACCS, THEMIS2, AASDH, RNF175, REEP3, THNSL1, GNAQ, TTF2, TRAPPC8, ZC2HC1C, IMPACT, WASHC4, SLC45A3, CCNY, SLC16A2, TMEM33, SMC5, PXK, HADHB, LIN7B, OXNAD1, TMEM150C, SRP54, ZNF687, TRIM37,
KLF9, ZNF672, SATB2, USP39, MYBL1, PRCC, MPP3, STK38L, CD63, BRPF3, KCNH5, EHMT1, ADAM28, AFMID, ZNF253

Decreased expression (158):
TRIM45, LRRN3, CXCL5, ASH1L, GSAP, POLR2E, PPIL6, RABEP1, LZTS1, C1QTNF4, PIGH, IGSF11, C22orf23, USP51, OFD1, CXCL3, ADAM33, BOLA2B, PI15, SMC1B, COL4A3, SLC9B1, ID4, PEX11G, ELOVL5,
PANK1, KIFC2, SAMD1, SSB, ADGRG2, BCAN, ARHGEF35, CFAP96, ENTPD7, BCL2L2, CATSPERB, CIRSR, ZNF550, NSMAF, CDNF, CPED1, CFAP73, TDRD7, AGA-DT, OPRM1, CPT1B, TMC8, CC2D2B, JAG2, SLC5A4,
STARD3, POU2F3, PROX1, SCIMP, DPP10, RASD2, TMPRSS5, MTHFD1, OR2A5, DNAI1, NCAN, FOXL2, TMEM144, SLC5A9, GJD3, CFAP57, RASGRP3, POU5F2, SHOX, NWD2, PABPC4L, DPEP3, FGF18, RSPH9, KCTD21,
MSI2, TCAIM, DDIT3, CHRFAM7A, MMP21, TMEM61, NUTM1, ELL3, CACNG6, NDUFC1, EXOC8, ZNF185, RPL23A, BCOR, CENPK, KCP, MATN1, TOE1, FASTKD1, TLCD4, PSD3, SDK1, ATP4A, DYNLT5, HNRNPA3,
COL2A1, TCF15, CHCHD2, GMEB1, MLKL, VPS37D, ZNF502, STPG4, SMURF2, PLCD3, ARHGAP6, DAP3, NOP9, GOLPH3, APOE, ECSCR, BAZ1B, THADA, IGBP1, GPKOW, ROBO3, ALOX12, CASR, TRDN, SPSB3,
IGF2BP1, ALS2, TTN, UNC5B, APP-DT, MAP2K5-DT, EPCAM, H2BC17, ELOVL1, ABCG4, TRIB3, TCL1A, BDKRB2, CERS3, ZNF823, MYO18B, PLEKHA5, MAN2A2, LMTK1, RHPN1, CLEC2L, PRDM5, PTEN, ZFPL1, LGALS3,
TRIM22, TEF, ITGA2, FBXW4, TOR1AIP1, PPP2R2B, TZMP1, BCAR3
